Modifier Chd8 Autism Neurodevelopment GSE57369 2
Homo sapiens, Enrichr library RNAseq Automatic GEO Signatures Human

Study: GSE57369
Set type: genes differentially expressed between conditions of a GEO RNA-seq study

Up-regulated or higher (250):
AAGAB, ABCG4, ABITRAM, AC006509.7, AC008565.1, AC026248.1, AC064850.4, AC068533.7, AC073065.3, AC096949.1, ACACA, ACAD10, ACD, ACMSD, ACP3, ACSBG2, ADA2, ADAM11, ADAMTS19, ADGRB2, ADGRG2, AIMP1, AKNAD1, ALDH16A1, ALG3,
AP4B1, AP4M1, ARHGAP19, ARHGAP4, ARHGEF25, ARHGEF39, ARL5C, ARPC5, ATP13A4, AXL, BAIAP2L1, BEST3, BKGD, BMP8B, C17orf100, C1orf159, C4BPA, C7orf25, CALHM1, CAVIN1, CCDC144CP, CD163, CEP55, CH17-258A22.4, CHKB,
CLTRN, CLU, COASY, COMTD1, COPS7A, COPZ1, CORO6, CRADD, CROCC, CSAD, CTD-3074O7.11, CXCL14, DAZAP1, DCAKD, DDI2, DDX50P1, DDX60, DHODH, DLK2, DMC1, DOHH, DSG2, DUT, E2F3P2, E2F8,
EFHD2, EIF3D, EMD, FBLN5, FBXW8, FBXW9, FCGBP, FHL3, FIBP, GAB2, GAS2L3, GMEB1, GOLGA8Q, GPAA1, GPR4, GPT, GPT2, HLA-DQB1, HMCN2, HUS1, IARS2P1, IFT122, IGFL2, IL10RB, IL40,
IL6R, ILRUN, INHA, INPP5B, IQSEC2, KCND1, KCNJ3, KCNQ3, KCNV2, KCTD18, KLC3, KXD1, LECT2, LRTOMT, LUZP2, MDC1, METTL15P1, MGAM, MGLL, MROH6, MTHFD1L, MTND2P40, MUC6, MYBBP1A, MYBL2,
MYO19, MYO1C, NAMPTP1, NAT9, NDST3, NECTIN4-AS1, NEURL1B, NFS1, NLN, NMU, NNT, NOL3, NPHP3-ACAD11, NPIPA3, NPIPA5, NPIPB4, NRL, NRSN1, OLAH, OLFML2B, OR2A9P, OR7E94P, PAFAH2, PCDHGB3, PDE6C,
PEDS1-UBE2V1, PFKFB2, PKD1P6, PKIG, PLA2G6, PLAUR, PLEKHH3, PLGRKT, PNPLA7, POU2F2, PPP1R13L, PRDM14, PSENEN, PSMD10P2, RAB41, RAPGEF1, RBL1, RBM17P1, RDH5, RGS19, RHOG, RNF212, RP11-1016B18.1, RP11-1023L17.2, RP11-1280N14.3,
RP11-1281K21.1, RP11-153I24.5, RP11-368J21.3, RP11-453E17.3, RP11-466F5.6, RP11-505K9.4, RP11-507M3.1, RP11-51F16.9, RP11-74M13.4, RP3-499B10.3, RP5-1021I20.4, RPL29P11, RPL4P6, RPLP1P6, RPS3AP6, RSL24D1P6, SAP25, SCARF1, SDR39U1, SERPINB6, SEZ6, SFI1, SIRT2, SLC14A2, SLC16A10,
SLC22A15, SLC25A34, SLC2A4RG, SLC35F4, SLC38A1, SMIM29, SPAG8, SRRM3, STK11IP, STK31, STK32B, STON1-GTF2A1L, SULT4A1, TACR2, TBC1D1, TBC1D29P, TEN1-CDK3, TEX13D, TFEB, TLL1, TMEM108, TMEM200A, TMPRSS11BNL, TOGARAM2, TP53TG5,
TPK1, TRHDE, TRIM41, TRPC3, TRPT1, TUFT1, TXNDC11, TYMP, UBE2F-SCLY, UGT1A1, UGT8, ULK4P1, UQCC3, USP19, VEGFC, VPS28, WASH3P, WDR76, WWC1, XRCC4, YIPF2, ZBTB40, ZDHHC23, ZFAND2B, ZNF559-ZNF177

Down-regulated or lower (250):
AC007318.5, AC109486.1, AC254995.1, AGO2, AL031664.1, AL109923.1, ALOX5AP, AMMECR1, ANP32A, AP4E1, ARL6IP6, ARPC3, ARPC4-TTLL3, ATP6V1G1, BEST2, BEX1, BEX3, BEX4, BIVM-ERCC5, BLOC1S5-TXNDC5, BLTP3B, BTBD8, C14orf132, C16orf96, C18ORF21,
CAMSAP2, CASP14, CBR4, CCDC112, CCNG2, CCNL1, CCSER2, CCT6A3P, CD160, CD79A, CDC14A, CDC14B, CENPQ, CEP68, CFAP68, CH17-64J14.4, CHAMP1, CHD8, CIRBP, CIRSR, CLDN12, CLPX, CLVS1, COA7, COMMD9,
COPS5, CSNK1A1, CSNK2A1, CTC-756D1.1, CTD-2192J16.15, CTD-2192J16.17, CTD-2192J16.22, CTSL, CTSZ, CYB561D2, CYP3A7, DAZAP2, DCP1B, DDHD2, DDX5, DERL2, DNAJB6, DNM3, DPY30, DYNC1LI2, DZIP1, EAF1, EIF1B, EIF4G2, ELL2,
ELP3, EMSY, ESCO1, FAM117B, FAM168A, FAM178B, FAM47E-STBD1, FBXO22, FBXO9, FBXW4P1, FDXACB1, FDXR, FNDC9, FOXO6, FRZB, GALNT1, GDAP1, GLMN, H2BC21, HERC3, HEXIM1, HIPK3, HLA-A, HLA-J, HNRNPCP7,
HNRNPH2, HSDL1, ICAM2, IFT70A, IKBKGP1, IL23A, INO80, IPPK, KAT2B, KBTBD11-OT1, KDM5B, KIF5B, KLHL24, KMT2E, KPTN, KRABD5, L3MBTL3, LA16C-431H6.6, LARS2, LMBRD1, LPL, MIMS2, MORC3, MRPL35, MRPS28,
MTPAP, MTUS1, MYO1H, NCOA3, NCOR1, NEURL2, NKD1, NME1-NME2, NREP, NSA2, OBI1, OGDHL, PBDC1, PCDHA2, PDZK1, PEX1, PEX13, PEX7, PGRMC1, PHTF2, PI4K2B, PIK3C2A, PLEKHA8, PLEKHB1, POGLUT1,
POGZ, PON2, PPM1D, PPP1R14A, PPP4R1, PPP4R3A, PRDM10, PRELP, PRTFDC1, PTP4A1, PUDP, R3HDML, RBBP9, RBM39, RHNO1, RLIM, RNF135, RNF139, RP11-140L24.4, RP11-15J10.1, RP11-241F15.7, RP11-320L11.2, RP11-462B18.1, RP11-468E2.2, RP11-540D14.8,
RP11-573M3.3, RP13-582O9.6, RP4-583P15.14, RP5-864K19.6, RPL31, RPL7P9, RPS27L, RPS28P7, RSBN1L, RSF1, RSRC1, S100A13, SCTR, SDF2, SELENOM, SF3B1, SLC18A1, SLC31A2, SLC40A1, SLCO1B7, SMYD2, SPCS2P4, SREK1IP1, STK24, STRN3,
SUCO, SUMF1, SUMO3, SUZ12, TAF2, TAP1, TBK1, TCEAL4, TCP11L2, TDP2, THAP6, TLCD5, TMEM132C, TMEM191C, TMX3, TOPORS, TPM3, TRIM74, TRPC1, TSPAN2, TVP23B, UQCC2, USP11, VWC2L, WDCP,
WDR88, XXBAC-BPG246D15.9, YBX3, ZBED8L, ZBTB26, ZFP37, ZHX2, ZIK1, ZNF134, ZNF20, ZNF22, ZNF24, ZNF253, ZNF254, ZNF260, ZNF510, ZNF512B, ZNF519, ZNF624, ZNF695, ZNF738, ZNF772, ZNF776, ZNF91, ZNF92
